CPC017 SKB 24H-metergoline-10.0
Homo sapiens, Enrichr library LINCS L1000 Chem Pert

Set type: genes differentially expressed after treatment with a drug or compound
Resource: https://clue.io/

Up-regulated or higher (68):
AAK1 ADAM10 ATP6V0C BATF BIN3 BNIP3 CA14 CD40 CD86 CLDND1 CNPPD1 COL4A3 CRHR2 DLD DNAH9 DNAJC9 DNTTIP2 DTNA DTNB EPS8L2 ERBB3 GIT2 GTF2IRD1 HAVCR1 IFT122
KAT8 KIAA0753 MYCBP NOP14-AS1 NOX4 NPRL3 NQO2 ODAD2 PEBP1 PLA2G15 PLP1 PLSCR2 PLSCR4 PLVAP PLXDC1 PLXNB1 PODXL POLR3F POP5 PRX RFPL2 RFX1 RNASEH2A RPL31 SERPINB3
SLC22A1 SLC29A1 SLC30A10 SLC38A6 SLC38A7 SNAPC3 SOD2 SPINK2 SRC SRPK3 TG USP7 WASHC3 WSB1 ZFAND5 ZNF79 ZNF862 ZWILCH

Down-regulated or lower (121):
- CCDC15 (coiled-coil domain containing 15)
- CGREF1 (cell growth regulator with EF-hand domain 1)
- HLF (HLF transcription factor, PAR bZIP family member)
- FDFT1 (farnesyl-diphosphate farnesyltransferase 1)
- MTCL1 (microtubule crosslinking factor 1)
- ARAP2 (ArfGAP with RhoGAP domain, ankyrin repeat and PH domain 2)
- ADAM17 (ADAM metallopeptidase domain 17)
- ACAN (aggrecan)
- RBM15B (RNA binding motif protein 15B)
- ZRSR2 (zinc finger CCCH-type, RNA binding motif and serine/arginine rich 2)
- CLTB (clathrin light chain B)
- IKBKE (inhibitor of nuclear factor kappa B kinase subunit epsilon)
- EPS8 (EGFR pathway substrate 8, signaling adaptor)
- USP1 (ubiquitin specific peptidase 1)
- CDC14B (cell division cycle 14B)
- CHD3 (chromodomain helicase DNA binding protein 3)
- FPR2 (formyl peptide receptor 2)
- NUP133 (nucleoporin 133)
- SSBP2 (single stranded DNA binding protein 2)
- HMOX2 (heme oxygenase 2)
- ASIC2 (acid sensing ion channel subunit 2)
- CYB5B (cytochrome b5 type B)
- ERG (ETS transcription factor ERG)
- PRKAR1B (protein kinase cAMP-dependent type I regulatory subunit beta)
- ENPP1 (ectonucleotide pyrophosphatase/phosphodiesterase 1)
- ZP2 (zona pellucida glycoprotein 2)
- DTX3 (deltex E3 ubiquitin ligase 3)
- RAB3GAP1 (RAB3 GTPase activating protein catalytic subunit 1)
- GABRG2 (gamma-aminobutyric acid type A receptor subunit gamma2)
- CREB3L1 (cAMP responsive element binding protein 3 like 1)
- ISL1 (ISL LIM homeobox 1)
- BLVRA (biliverdin reductase A)
- UFM1 (ubiquitin fold modifier 1)
- ANK2 (ankyrin 2)
- CASP2 (caspase 2)
- ZPBP (zona pellucida binding protein)
- CPS1 (carbamoyl-phosphate synthase 1)
- APOL1 (apolipoprotein L1)
- POLE2 (DNA polymerase epsilon 2, accessory subunit)
- DAP (death associated protein)
- RACK1 (receptor for activated C kinase 1)
- DLGAP4 (DLG associated protein 4)
- ZNF839 (zinc finger protein 839)
- AOX1 (aldehyde oxidase 1)
- RRN3 (RNA polymerase I transcription factor RRN3)
- PMP22 (peripheral myelin protein 22)
- SLC37A4 (solute carrier family 37 member 4)
- MRPS2 (mitochondrial ribosomal protein S2)
- TEAD3 (TEA domain transcription factor 3)
- ZYX (zyxin)
- DPT (dermatopontin)
- COPZ1 (coat protein complex I subunit zeta 1)
- GALNT1 (polypeptide N-acetylgalactosaminyltransferase 1)
- NR2F6 (nuclear receptor subfamily 2 group F member 6)
- PLEKHJ1 (pleckstrin homology domain containing J1)
- ASB4 (ankyrin repeat and SOCS box containing 4)
- CPLANE1 (ciliogenesis and planar polarity effector complex subunit 1)
- WASHC4 (WASH complex subunit 4)
- EIF5A2 (eukaryotic translation initiation factor 5A2)
- CD81 (CD81 molecule)
- ADCY9 (adenylate cyclase 9)
- IFNA14 (interferon alpha 14)
- DRAM1 (DNA damage regulated autophagy modulator 1)
- ARHGEF17 (Rho guanine nucleotide exchange factor 17)
- DGCR6L (DiGeorge syndrome critical region gene 6 like)
- PMM2 (phosphomannomutase 2)
- ADSS2 (adenylosuccinate synthase 2)
- NPBWR2 (neuropeptides B and W receptor 2)
- DMP1 (dentin matrix acidic phosphoprotein 1)
- ANXA7 (annexin A7)
- BIRC7 (baculoviral IAP repeat containing 7)
- H2BC8 (H2B clustered histone 8)
- CSTF1 (cleavage stimulation factor subunit 1)
- CHRNG (cholinergic receptor nicotinic gamma subunit)
- DLEC1 (DLEC1 cilia and flagella associated protein)
- APOC4 (apolipoprotein C4)
- AKAP8L (A-kinase anchoring protein 8 like)
- ASGR2 (asialoglycoprotein receptor 2)
- APOOL (apolipoprotein O like)
- CPM (carboxypeptidase M)
- RARB (retinoic acid receptor beta)
- ZSCAN12 (zinc finger and SCAN domain containing 12)
- BMP4 (bone morphogenetic protein 4)
- BACE2 (beta-secretase 2)
- MNAT1 (MNAT1 component of CDK activating kinase)
- CACNB1 (calcium voltage-gated channel auxiliary subunit beta 1)
- BAHCC1 (BAH domain and coiled-coil containing 1)
- BTNL3 (butyrophilin like 3)
- ADAM5 (ADAM metallopeptidase domain 5 (pseudogene))
- GFAP (glial fibrillary acidic protein)
- ATG3 (autophagy related 3)
- ADM (adrenomedullin)
- ACAP1 (ArfGAP with coiled-coil, ankyrin repeat and PH domains 1)
- ZNHIT1 (zinc finger HIT-type containing 1)
- ATP9B (ATPase phospholipid transporting 9B)
- CENPM (centromere protein M)
- PNLIPRP2 (pancreatic lipase related protein 2 (gene/pseudogene))
- KLK13 (kallikrein related peptidase 13)
- FSTL3 (follistatin like 3)
- ARRB2 (arrestin beta 2)
- ANKRD12 (ankyrin repeat domain 12)
- GYS1 (glycogen synthase 1)
- DDX19A (DEAD-box helicase 19A)
- CORO1A (coronin 1A)
- POLR1HASP (POLR1H antisense, pseudogene)
- RETREG2 (reticulophagy regulator family member 2)
- ACTG1 (actin gamma 1)
- CERS4 (ceramide synthase 4)
- LAMA3 (laminin subunit alpha 3)
- KRT5 (keratin 5)
- CCL5 (C-C motif chemokine ligand 5)
- AOAH (acyloxyacyl hydrolase)
- OTUB1 (OTU deubiquitinase, ubiquitin aldehyde binding 1)
- B4GALT1 (beta-1,4-galactosyltransferase 1)
- CHD7 (chromodomain helicase DNA binding protein 7)
- ARHGEF6 (Rac/Cdc42 guanine nucleotide exchange factor 6)
- PRB1 (proline rich protein BstNI subfamily 1)
- DYRK2 (dual specificity tyrosine phosphorylation regulated kinase 2)
- NSUN6 (NOP2/Sun RNA methyltransferase 6)
- HGFAC (HGF activator)
- BMP3 (bone morphogenetic protein 3)
